Gene set: A549 PHA-680632 1ΜM 72H
Species: Homo sapiens
Database: Enrichr library Sciplex Drug Perturbation Signatures 2025
Set type: genes differentially expressed after treatment with a drug or compound
Resource: https://jaspar.elixir.no/

Up-regulated or higher (499):
EHBP1, CUEDC1, CCNY, ZNF331, STK39, NAMPT, TBC1D5, MTCL1, ALDH3A1, SLC44A1, SMOC1, DGCR2, BCL2L1, TBK1, ABCC4, HIP1, IRF2BPL, BMPR1B, ETNK1, UBAP1, RASEF, CACNG8, PAPPA, MEGF9, FMNL2,
SNX29, PCED1B, RIOK3, GOLGA3, MITF, KANK1, OPTN, NBEAL1, NR5A2, RNF217, ARHGAP18, ADAM17, PPARG, FOXN2, RNF19A, EDA2R, CNKSR3, GBE1, ERC2, CORO1C, MYOF, GALM, NEBL, PRICKLE2, PTP4A1,
PTGS2, ASPH, HMGCR, RNF103-CHMP3, ARHGEF28, ZBTB38, IRAK2, CTSD, AHNAK2, IREB2, YWHAG, ARHGAP9, H3-3B, NEK9, CHD8, PTPN12, MAPK6, PATJ, ALCAM, MBTD1, BTBD10, PCSK5, NQO1, QKI, DENND11,
SERPINE1, BCAS3, EGLN1, WHAMM, MDM2, CDPF1, DENND4A, RBMS1, CNNM2, MFGE8, TRMT2B, PHF21A, SYBU, CHORDC1, N4BP2L2, NAPEPLD, ATP1A4, CYP4F3, TMC7, ZFAND3, NDUFAF6, SMARCA1, ENOSF1, ELMO1, HGD,
PPFIBP1, PLEKHH2, KIAA0232, PLCD3, SLC4A7, UGDH, SLC2A13, CEP112, HKDC1, DDB2, ZFHX3, PNKD, AKR1B1, PLS3, MSI2, ARSD, S100A10, MICAL2, TCP11L1, UBA6, TACC2, CYRIB, MGLL, OSGIN2, BMERB1,
DHCR7, PLEKHM1, MIA3, SLC35F3, NRIP1, AK1, TTC6, PLPP1, CD38, AKT3, TSG101, ABCC1, TFPI, VPS8, PSME4, AMIGO2, PTPN21, B4GALT1, RASAL2, GNE, GCNT3, SQSTM1, TIGAR, FAM107B, LHFPL2,
MFSD6, LDLR, CABLES1, MED13, HEATR5A, SLC41A2, CDR2L, MUSK, JUP, FAM13A, CNNM1, SYT1, COL4A4, FOSL1, ANXA4, TNFSF15, AKR1B10, SAMD8, CPNE8, CAPN2, TPRA1, LMCD1, SLC23A1, RDH10, PCCA,
PHLPP2, CA12, TNRC6B, GRN, NT5C2, CAMK1D, CUX1, CHGB, GGT1, CEMIP2, LPP, SRFBP1, EXOC6B, PTPRM, AHI1, ZNF644, CPEB4, CPPED1, HIF1A, MAML3, MAGI2, STAT3, NFE2L2, TIMP2, MPG,
B2M, ESYT2, NUCB1, PTPRJ, SCD, ARHGAP26, MAN1A2, SPAG9, TAOK3, ITGAV, DHX57, PCNX4, MAP1B, MAST2, SYTL2, ABTB3, WWTR1, PACS1, PGM2L1, SEC31A, PELI2, PTPRK, PDE7A, PLA2G4A, FILIP1,
CHD6, TNFRSF10B, REEP3, DOCK5, TGFBR3, EGR1, ABCC3, DOCK4, CACNA1D, CST3, GEN1, CCDC91, WIPF1, FCGBP, OS9, VAV3, SIPA1L3, FGD6, GCC2, RHOQ, ATOSA, POLR2A, SMYD3, ELL2, CPEB2,
TAOK1, PAQR5, JMJD1C, GNB5, CDK19, MALT1, SERINC3, MAP3K9, NBEA, RILPL1, AP1S3, TMTC2, HSD17B14, PDGFD, CD99L2, G3BP2, BCAR3, SPECC1, SP3, MSH3, TBC1D22A, TANC2, ACSL3, EYA4, ARF4,
GDF15, FMN1, SLC5A11, EEA1, HSPA4, CDC50A, RRM2B, IL1R1, CTSL, GOLIM4, TNFRSF10D, ACER2, CNTN1, ARHGAP12, PLOD2, ABHD3, OPHN1, ATP6V0A1, ALDH3B1, PEDS1, BTAF1, LITAF, LRMDA, SMAD3, NFX1,
BLTP3B, PRSS3, PPP2CB, RNF24, AKR1C1, CHKA, PLAUR, GRAMD1B, LGALS3BP, ATP6V0E1, LONP2, PPM1A, ACADVL, LTBP1, CLU, YBX3, TM4SF18, GOLM2, EIF4G3, AKAP13, GLP2R, SEL1L3, VPS13C, ZBTB20, TLE4,
BCAS1, EGFR, PTGR1, YME1L1, SAMD4A, LRP10, RRP12, SQLE, SLC38A1, GPCPD1, TGFBI, SUSD1, ZMAT4, ARL4C, HDAC5, TRIO, SMIM14, TNS3, TMEM245, RARRES1, RAB10, CD63, DST, ALPK2, GOLGB1,
CSTPP1, RALGAPA1, MELTF, ZDHHC9, ATP2B1, RAPH1, AFF1, PDLIM1, BAX, MTHFD1L, S100A4, RAB7A, KLHL5, FXYD2, BICDL1, ATP1B1, RNF121, GAB2, YIPF4, CD151, NSUN3, ITGA3, CST1, NEDD4, CHD9,
TM4SF20, BAIAP2L1, SERINC5, CADM2, MKLN1, CP, VTN, ITGB5, PCDHB16, ZFYVE1, SRPX2, GLS2, TMEM117, WDR45B, YWHAZ, MBNL1, RUNX1, MAST4, UBE2H, AFF4, BBC3, ATP13A3, HERC4, COL4A5, DAPK1,
ABCC2, OPA3, ERRFI1, ITFG1, TSKU, NBR1, SSH2, TRIM38, TXNRD1, ANKRD17, DSCAM, FAT1, NR4A2, ENSA, BICC1, SMC6, CLIP2, REV3L, ADCY9, SYNJ2, ARL15, ASAP1, TNFRSF21, RGS17, OSMR,
BRWD3, WASHC4, PPP4R3A, ITFG2, MATN2, NFAT5, KIF5B, GRIN2B, S1PR3, BAZ2B, MROH1, AUTS2, EPHX1, PLD3, LURAP1L, RIN2, LRRFIP2, ANKRD44, KMT5B, MYADM, GON4L, ERCC1, NRP1, ARHGAP5, FOXO1,
UNC13B, RPL31, RHPN2, NRG1, SFTPA2, SMURF1, DNAAF9, GPX2, CDR2, ASAH1, FOXN3, MAPKAP1, DOCK3, SOCS5, AVL9, CDH17, VMP1, ACYP2, ALDH1A1, IL6R, CDC42BPA, RESF1, ADRA1B, CTTNBP2NL, CLIP1,
TXN2, APP, XIAP, LARP4, CALD1, NECTIN3, TALDO1, SUPT5H, SLC38A2, ANK3, TACC1, FHIT, PKP4, N4BP2, RNF13, CSNK1G3, LAMC1, JAK1, SLC7A11, NTN4, ABCA1, COG5, SEMA4A, FBXO28

Down-regulated or lower (500):
ACACA, ACBD3, ACBD6, ACTG1, ACTN4, ADD3, ADGRV1, AFG2A, AGAP1, AGPAT3, AGR2, AKR1C2, AKR1C3, ALDH2, ANKFY1, ANKRD11, ANKRD26, ANP32A, ANP32B, ANXA2, AOPEP, AP2S1, ARHGAP11B, ARHGAP32, ARID1B,
ARL6IP6, ASH1L, ASPM, ATAD2, ATAD5, ATM, ATP5F1B, ATP5MC1, ATP5MC2, ATXN1, ATXN2, B4GALT5, BARD1, BASP1, BAZ1B, BBX, BCLAF1, BICD1, BIRC6, BRCA1, BRCA2, BRIP1, BSG, C1RL, C5,
CAMKMT, CANX, CARMIL1, CBX3, CBX5, CCDC138, CCDC57, CCND1, CCT3, CCT5, CD44, CDC123, CDC27, CDCA2, CDK5RAP2, CDK8, CENPF, CENPK, CENPP, CEP192, CERS6, CHD7, CLINT1, CLNS1A, CMIP,
CMSS1, CNKSR2, CNOT10, CNTLN, COA1, COMMD10, COX8A, CRIM1, CSE1L, CSGALNACT1, CSNK2A2, CTDSPL2, CUL1, CYP24A1, DCAF7, DCBLD2, DDX46, DDX6, DENND5B, DGKD, DHDDS, DIAPH1, DIAPH3, DIS3L, DLG1,
DLGAP3, DMXL2, DNA2, DNAJC1, DNAJC5, DNMBP, DOCK10, DSG2, DSPP, DTL, DTNB, DYM, ECPAS, ECT2, EEF1D, EEF2K, EHMT1, EIF2AK2, EIF2B3, EIF3A, EIF4B, EIF4G1, EIF5AL1, ELF2, EML4,
ENO1, EPB41L2, EPRS1, EXOC2, FAF1, FANCA, FANCI, FANCM, FARSB, FBH1, FBL, FBXO11, FBXO17, FGFR1, FLNA, FLNB, FNDC3B, FOXK2, FTH1, FTL, FTO, FUS, GABRB3, GANAB, GAPDH,
GDI2, GDNF, GINS1, GJD3, GLIS3, GNPDA1, GPATCH8, GPC6, GRB2, GRIN2D, GTF2IRD1, GTPBP4, HACD3, HADHA, HCFC1, HEATR1, HELLS, HJURP, HM13, HNRNPD, HNRNPR, HNRNPU, HNRNPUL1, HP1BP3, HSD17B11,
HSP90AA1, HSPBP1, HSPD1, IARS1, IGF2BP1, IGF2BP3, IGFBP4, IMMP2L, INO80, INTS10, IQGAP1, IQGAP2, ITPK1, KANSL1, KDM2A, KDM6A, KIAA1549, KIF13A, KIF14, KIF18B, KIF1B, KIF20B, KIF2A, KIF4A, KMT2C,
KNL1, KNTC1, KPNB1, KRT18, KRT7, KRT8, KRT81, KYNU, LAMB1, LARGE1, LARP1, LATS1, LDHA, LGR4, LIMCH1, LIN9, LLGL2, LMNA, LNPEP, LOC112694756, LPCAT3, LRIF1, LRP6, LRPPRC, LRRFIP1,
MAGI3, MAP3K20, MAP4K3, MAPK1, MARK3, MBD4, MCM8, MCU, MED13L, MELK, MGAT5, MGST1, MGST3, MIS18BP1, MKI67, MLLT10, MLPH, MORC4, MPHOSPH9, MPRIP, MSRB3, MTUS1, MUC5AC, MUC5B, MYLK,
MYO10, MYO19, MYO1E, MYO9A, MZT2A, NAP1L1, NAP1L4, NASP, NAV1, NBAS, NCAPD2, NCAPG2, NCOA2, NCOA3, NCOR1, NDUFAF2, NEK7, NETO2, NF1, NFIA, NHP2, NONO, NOP2, NPM1, NR2F2,
NR6A1, NRF1, NSD2, NSMCE2, NUFIP2, NUP107, NUP155, NUP160, NUP210, NUP62, NUP98, OLA1, P4HB, PA2G4, PAK4, PARD3, PCDH9, PDE10A, PDE4B, PDE4D, PDE8A, PDIA3, PDLIM5, PDS5A, PFN1,
PHGDH, PHIP, PHLDB2, PIAS1, PKM, PLCE1, PLCH1, PLD5, PLEC, PLEKHA6, PLEKHA7, PLIN4, PM20D1, PMEPA1, PMM2, POLA1, POLR1A, POLR2L, POTEF, POU2F1, PPIB, PPP3CA, PRDX1, PRKCA, PRKCI,
PRKDC, PRMT3, PRRC2B, PRRC2C, PSD3, PSIP1, PSMA4, PSMD11, PSMD14, PSMD2, PTK2, PUM2, PUM3, PUS7, QRICH1, R3HDM1, RABEP1, RAD21, RAD23B, RAD51B, RAI14, RAP1A, RBL1, RBM33, RBMX,
RFWD3, RNASE3, RPL13A, RPL15, RPL18, RPL19, RPL23A, RPL27A, RPL28, RPL30, RPL37, RPL37A, RPL38, RPL8, RPLP0, RPLP1, RPLP2, RPRD2, RPS11, RPS12, RPS19, RPS2, RPS21, RPS24, RPS27A,
RPS3, RPS5, RPS6, RPS8, RPSA, RRM1, RSL1D1, RSL24D1, RSPO3, RUVBL2, SAE1, SBF2, SCN8A, SEMA4B, SENP6, SEPTIN6, SERBP1, SERPINA2, SET, SETD5, SETDB1, SF3B1, SH3D19, SIK3, SKIC3,
SLC12A2, SLC25A13, SLC25A2, SLC25A37, SLC25A43, SLC3A2, SLC4A4, SLTM, SMARCC1, SMC4, SMC5, SND1, SNRPB, SOS1, SPATS2, SPIDR, SPTAN1, SREBF2, SRPK1, SRRM2, SSR2, ST6GAL2, STAG2, STIL, STK32B,
STX8, SUCLG2, SUMF1, SUPT16H, TAF1B, TANGO6, TCF12, TCF7L2, TESC, TFCP2, THRAP3, THSD4, TK1, TKT, TM4SF1, TMCC1, TMOD3, TMPO, TMSB10, TMTC3, TOP2A, TPI1, TPX2, TRA2A, TRAF3,
TRIM9, TTC17, TTC28, TTL, TUBA1B, TUBB, U2SURP, UBAP2, UBE2E1, UBE2K, UBE2O, UBE2R2, UBQLN1, UBR5, UCK2, UGGT1, URI1, USP34, USP9X, UVRAG, VAC14, VCL, VCP, VDAC1, VIM,
VKORC1L1, VPS13B, VPS35, VPS53, VPS72, WAPL, WDR20, WDR62, WWC1, WWC2, XPO7, YWHAB, YWHAE, YY1AP1, ZBTB35, ZEB1, ZMYM2, ZMYND8, ZNF146, ZNF507, ZNF566, ZNF638, ZNRF3, ZP3, ZRANB3
